Organism: Homo sapiens
Source: DSigDB
Evidence: expression signature from Connectivity Map microarrays

Up in MCF7 cells (1):
- S100A8 (S100 calcium binding protein A8)

Up in PC3 cells (3):
ATXN7L3B, TRMT2B, BLTP2

Compound: hydroxyzine
